Gene list: CPC002 HA1E 6H-BRD-K32501161-10.0
Species: Homo sapiens
Database: Enrichr library LINCS L1000 Chem Pert
Set type: genes differentially expressed after treatment with a drug or compound
Resource: https://clue.io/

Up-regulated or higher (57):
ABCA5, ABCA6, ADA, AKT3, AP1M2, APOE, ARHGAP25, ASGR2, BBS4, BPESC1, BUB1, C1orf159, C6orf62, CCL5, CD6, CENPS, CHD1L, CLEC7A, CR2, CTF1, CYP39A1, DPM2, EIF5A, ENDOU, EVL,
FAM184A, GARRE1, GYPA, HEG1, HNRNPL, IL15, KANSL1L, KHSRP, KIF1B, LMO4, MACF1, MFSD1, NAXD, NGF, NOTCH1, NRF1, PDE1C, PEG10, PGM1, PTK2B, RAB11FIP2, RASGRF1, STRN3, THRA, TMEM161A,
TNK2, UBAP2, WWOX, ZNF79, ZSCAN18, ZSCAN2, ZWILCH

Down-regulated or lower (51):
ADK, ALDH18A1, APOA1, ARAP2, ARID5B, BTF3P11, CA14, CALU, CASP1, CCND2, CDC14B, CDKL3, CDKN1B, CGA, CHAC1, CHD3, CTTN, DSP, DTNA, ELK4, ENPP1, GCLC, GFUS, GGCX, GRK6,
HAVCR1, HNRNPH2, HNRNPUL2, IFT122, INTS9, IRF5, MRPL24, MYO1F, NCR1, NEK3, NPAS1, NR2E3, NRIP2, NRIP3, PPP6R1, PTN, PVALB, PVR, RECK, RETREG2, RGS2, SYNRG, SYTL2, TAFAZZIN, TG,
WASHC3
